Organism: Homo sapiens
Source: Enrichr library RummaGEO DrugPerturbations 2025
Set type: genes differentially expressed after treatment with a drug or compound
Resource: https://rummageo.com/

Up-regulated or higher (651):
ZNF844, SEC23IP, FTL, WIPF2, EFHB, IL17RE, FBXO38, FAM168B, ZC3H3, ANKRD40, DHX16, GPATCH3, DUSP28, SPOCD1, CSRNP1, MAU2, GCNT2, MGARP, DRC1, NDRG2, WDR24, SLC10A1, NQO1, TP53BP2, TMED7-TICAM2,
ZBTB38, ITCH, TSGA13, CLEC1B, DKKL1, CCNK, ELL, HSD17B4, APCDD1L, UBE2H, MYNN, KDM2A, MAST2, ACBD3, CLU, LMNA, WDR44, PPP1R18, NKG7, YY1AP1, C19orf84, PROC, FAM13B, FRS2, CMKLR2,
TM4SF1, KCNQ3, ZCCHC10, LASP1, ETFRF1, ZBTB48, FOSL1, CD72, CYP26C1, GOLT1B, OSGIN1, PRRT3, CTR9, TULP2, DUSP8, HOXB2, AP5M1, TUBB2A, BFSP1, RHBDD3, MTMR11, MED23, RNF39, TRIM39, MAP3K2,
CDADC1, CREM, CPEB2, ARMCX1, PHF24, RABGEF1, PLEKHN1, SYTL4, ATXN1L, ZNF260, PLA2G4C, FAM8A1, PPP1R27, ZNF425, UPP1, NUMBL, REL, TP53INP2, CARD6, ABCC2, LPIN2, ECSCR, RNF146, RAPSN, WDR20,
FIZ1, SLC2A12, ZFR, RELB, WASHC4, TAF6, SELENOI, GPR55, MYZAP, IFNL4, PDLIM4, CDO1, UGT2A2, DAGLB, RHOB, ARID4A, RTL9, RUNDC1, ZNF436, RANBP9, AP1G1, CAMSAP2, SERTAD1, LRP12, ATG2A,
SF3B1, PPP3CC, RFX3, H3-5, PILRA, SLC12A6, SART1, LAMA2, ATOSB, NBPF4, NFX1, MRTFA, RCHY1, FAM222B, ZNF574, RAB8B, ZBTB43, MSL1, SAMD8, ATP13A3, TBC1D10B, PIAS3, CRTC2, DGKG, ZNF134,
BCL9L, GPATCH1, SLC35B3, MAMLD1, DCP1A, MMP19, TRPV3, HPS5, BCAR3, RNF38, SLC25A44, GABRQ, TCEAL9, ATM, ALKBH6, CPHXL, RAB30, MAP4K2, BIRC2, TNF, SIX3, ARFGAP1, ZNF213, PHF21A, SLC36A4,
GOLGA8B, PHF20L1, FLCN, SLC4A1AP, SAT2, ZGPAT, ALPP, GPHRA, NPLOC4, ABHD4, CASTOR2, GBP2, RNF145, CLPTM1, IKBKG, PEX12, KDM3A, SIRT6, NOL6, RNF6, AKIRIN2, EEPD1, GCC1, TLR6, RPRD2,
FOXD4L6, UBAP1, POFUT2, ARID5B, ARRDC3, CCDC13, GLI3, SLFN14, GPANK1, ZNF3, DLX3, PRDM4, MLLT11, DHDDS, SSH2, CCDC186, MEPCE, KLHL33, MARCOL, SNPH, HTRA3, SENP5, SERPINE3, SEC31A, SERPINB2,
ZNF317, FSBP, ZMYM5, TREM1, ZNF28, ZC3H4, AP5Z1, ZNF304, ARCN1, SP6, HOXB1, BRD8, COBLL1, BCAR1, ZNF280A, HBG2, PCYT1B, MYG1, ZFP37, CBLL1, SERINC1, IDS, BCAN, HFE, TEX38,
ATOSA, NUP153, FBXO21, ERCC4, MED26, PIP5K1A, NPC1, ARID3B, LTA, RNF10, LTO1, CCDC97, AKR1C3, CERT1, RIN1, USP53, PGBD1, RABGAP1L, VWA7, DPF2, MIA3, LYVE1, OR2I1, EVI2A, PTOV1,
ZNF547, ATXN7L2, USP47, ETF1, UBN1, YAF2, SHOC2, C19orf47, CDKN2AIP, NFKBIB, BRPF3, CHD3, TAS1R3, HBG1, CTSL, ZNF550, ZNF385A, AKR1C1, PHTF1, KLC4, ITPRID2, INTS6, TFPI, TENT5B, ADPRHL1,
MCOLN1, SERPINE1, GOLGA3, IPO13, RNASEL, ZNF263, YTHDF2, TRAF6, RIOK2, SAMTOR, SLC6A12, SLC6A19, RFFL, HBE1, FAM177B, MBOAT7, TRMT1L, IRAK2, DCLK3, ETV3, SLC41A2, ZNF136, ADGRF4, MCL1, ZSWIM8,
GPNMB, PCDHGA5, BTLA, SPTY2D1, ALDH8A1, WHAMM, SHISA4, SHOX2, KDR, ZNF76, GPS2, RAB5A, DUSP12, TP53BP1, SPEM3, SECISBP2L, RP9, AANAT, VSIG10L, PCOLCE2, ZBED8L, CPNE1, NRIP3, LY6G5C, CSF3,
NRIP1, FURIN, CLCF1, ZNF487, IL6R, KDM5A, VPS11, ZNF160, DCAF10, RNASEH1, KCNC4, LGR5, SUPT5H, CUL4B, WFDC8, PPY, CXCL8, ENO3, BAG3, APBA3, AMPD2, TCEAL7, RSRC2, AKR1C2, TBC1D17,
FBN2, FBXO30, PCGF1, IER3, SESN3, WASF2, SBK3, NES, ITSN1, IQUB, CDC27, NDEL1, PI4KB, GTF3C1, DQX1, SAP30BP, SPTAN1, PHF8, MTRF1L, FTH1, FBRS, ZNF761, UNKL, SCAF1, SLC35E4,
GRIN2D, VEZF1, RSPH6A, SF3B4, DUSP14, GGNBP2, NRBP1, RBM8A, FAF2, WDR53, RAB22A, LRRC8E, AKAP10, MED25, DHX29, MARCHF7, BCDIN3D, DDX60L, AMPD3, ZNF292, S100A10, GCLM, TOB1, NUTM2E, LY6G6F,
PLPP3, SIK3, HPGD, TSPOAP1, SLCO2B1, KRT10, PCDHB16, POMZP3, PPP1R15A, RPGRIP1, ZNF383, ARHGAP42, TUFT1, ASPH, CREB5, SAR1A, RB1CC1, TRAFD1, SERTAD2, TRIP12, HBEGF, PPP1R10, TVP23B, TFE3, FBXL12,
KLHDC9, DXO, KLHL21, RAB14, CSRNP2, JUN, SLC38A1, MIER1, ENPP6, SLC7A8, SH3GLB1, GLIPR1, C1S, FAM209A, HPSE2, RPAP2, JMJD1C, H1-4, HTATIP2, FILIP1L, MMP14, C6orf89, TJAP1, MBD3L3, LIPH,
ZKSCAN3, LYSMD3, ZFYVE1, PEX13, MAP7D1, PCYT1A, SIGLEC9, FAM91A1, APPBP2, ZFPM1, ECM1, LPXN, NPRL3, CGB7, GABARAPL1, GPKOW, WNT3, CCL2, SLC9A1, FBXO28, CDK2AP1, ZNF701, PI16, CENPO, SEC24C,
LRRC37B, TRPS1, ZNF646, ZSCAN26, WASHC2A, LIMA1, TIMP1, DDX18, DLX2, EIF4G2, DSC3, TMEM245, TXNRD1, TM4SF19, UBALD2, BROX, IFI16, ZMYND10, MBLAC1, SLC7A6OS, SEC24A, ZNF329, ZSWIM1, RNF43, TUT7,
MAGIX, ZSWIM7, CFB, KLKB1, UFL1, DCUN1D3, RNF151, FAM53C, CCAR1, LAMC1, HMOX1, METTL4, CACNB1, HMCN1, PAEP, CLDN4, ZNF280B, PHLDA1, TMEM210, RIMOC1, TMEM259, TBK1, LIN37, PLEKHM1, NAP1L2,
RELA, USP19, RAB18, PEG3, ZNF567, ZNF557, USP11, TREX1, NLRP1, EPC1, C1orf116, ZBTB17, NID2, MCM5, ZC3H12A, KCNS1, RANBP10, DNAJB2, CFAP276, CASC3, ZNF746, OVOL1, FAM193A, WDR47, MXD1,
RPRD1B, TRIM23, TULP3, MAP4K5, TUT1, RBSN, RUBCN, ANKRD34A, DNAJC13, POLR2A, HGS, PKD1L3, TRIB1, DOK7, GPR137, MEF2D, MBD4, BIN1, FGD6, GMNN, S100A4, MCHR1, LTN1, ZNF212, GCFC2,
REM2, RC3H1, MAP3K19, KLHL26, ZSCAN29, ZNF689, ANKLE2, MTMR3, H2AJ, UBAP2, ZNF845, OTUD7B, SDCBP, C11orf91, USPL1, IL6ST, FAM219A, GCLC, KYNU, SGK1, MAP1S, NBR1, ZNF888, GPC1, CDR2L,
EMC3, ATP6V1B2, SQSTM1, RELL2, RARB, GOSR1, FOSL2, YPEL3, ADCY10, PELI1, PLEKHA4, METAP1, ZSCAN12, CLPX, ENPP3, TLK2, STX1B, DPEP2NB, TMF1, PSG4, ZNF621, DHRS9, PTPRN, RLF, SHC1,
CCDC174

Down-regulated or lower (481):
ABCA2, ABCA3, ABCC4, ACAD10, ACAD9, ACKR1, ACP6, ADAM19, ADCY8, AEBP1, AGAP3, AGRN, AIF1L, AIG1, AKAP1, ALDH1A2, AMOTL1, ANP32B, ANTXR1, AP3M2, APLP1, ARHGAP22, ARHGAP39, ARHGAP8, ARHGEF16,
ARL5A, ARL6IP6, ASCL2, ASIC1, ASPNAT, ASRGL1, ASTN1, ASTN2, ATP13A2, ATP2A2, ATP5F1D, ATPSCKMT, B4GALNT4, BAIAP2L1, BBC3, BCAM, BCL7A, BMX, BTBD9, C10orf105, CABLES1, CALCA, CARD10, CASKIN1, CBX2,
CBX4, CC2D2A, CCDC102A, CCDC144A, CCDC85C, CD164, CDCA7, CEP131, CEP164, CEP83, CFI, CHCHD10, CHCHD7, CHRNA5, CHST3, CISH, CKB, CLCNKB, CLSTN1, CLTCL1, CNKSR3, COL15A1, COL18A1, COL6A2, COL6A5,
COMTD1, COPG2, CORO7-PAM16, CPED1, CPXM1, CS, CSNK2A3, CTNNA1, CUX1, CYFIP2, CYP2R1, DDHD2, DELE1, DEPDC4, DGLUCY, DHX9, DIPK1B, DIRAS3, DIS3L2, DLG1, DLK1, DNAH12, DNAJC12, DNAJC18, DNAJC5,
DNMT1, DNMT3A, DPH6, DTD1, DTWD2, DUSP9, E2F7, EEF1A2, EFHD1, EHBP1, EHBP1L1, EIF3C, ELOVL5, EMILIN2, EPB41L2, EPPK1, ERCC2, ERFE, ERO1B, ETS1, EVC, EVL, FAM178B, FAM219B, FBXO2,
FBXO25, FERMT2, FIBCD1, FN1, FOXP1, FTCDNL1, FZD1, GAA, GAD1, GALNT2, GAREM2, GAS6, GCSH, GDF11, GGACT, GGCT, GLB1L2, GLIPR2, GLUL, GMDS, GNG10, GOLIM4, GOLT1A, GPD1L, GPHN,
GPR160, GRAP2, GRIN3B, GYG2, H2BW1, H3Y2, HAPLN2, HECW2, HERC3, HES5, HHEX, HIP1R, HIVEP3, HLA-DRA, HMGB3, HMX3, HNRNPA1, HNRNPA3, HOOK2, HOXD8, HSPD1, HTR1F, HTR4, ID3, IGF2BP2,
IL2RB, INF2, ING5, IPO4, IPO7, IPO8, IRS1, ISYNA1, ITGAM, ITIH5, JRK, KANK3, KCNH8, KCNIP3, KCNJ11, KCNQ4, KCTD12, KCTD17, KHDRBS1, KISS1R, KIT, KL, KLF13, KLHDC4, KLHL23,
KLHL29, KLHL42, KMT5A, KNOP1, KREMEN2, KRT77, L3HYPDH, L3MBTL4, LAMB1, LAMP3, LARGE2, LARS1, LDHB, LDHD, LEF1, LEPROT, LHX3, LMNB1, LMO7, LOC102724023, LOC102724560, LONP1, LOXL4, LRBA, LRCH2,
LRFN4, LRIG1, LRPPRC, LRRFIP1, LSM8, LTBP4, LYPD4, LYSMD4, MAGED1, MAN2A1, MAPK9, MARK4, MATK, MB, MCIDAS, MEF2B, MEGF6, MEX3B, MFGE8, MICAL2, MIMS2, MMEL1, MNS1, MNX1, MOB3B,
MOV10, MPHOSPH9, MPP2, MRE11, MRRF, MSANTD3-TMEFF1, MTA1, MTHFD1L, MTHFD2, MUC15, MXD3, MYC, MYH15, MYO5B, MYO6, NACC2, NARS1, NASP, NBAS, NCAPD2, NCAPD3, NCAPG2, NCBP1, NEK3, NFE2L2,
NIN, NKD2, NMU, NMUR1, NONO, NOTUM, NPHS1, NPM1, NUP210, NUP62CL, NXF2, NXPH4, OBSCN, ODF2, ONECUT2, OOSP2, OPN1MW3, OR2AT4, P3H4, PABPC1, PAQR4, PCBP2, PCLAF, PDF, PEX26,
PFAS, PICALM, PIKFYVE, PITPNC1, PKP4, PLA2G12A, PLEKHB1, PMS1, PNMA3, POLA1, POLD1, POLR1E, PPP1R9B, PPP3CA, PPP4R4, PREPL, PREX2, PRKX, PROB1, PRPS2, PRR11, PRXL2B, PSIP1, PSMG4, PSRC1,
PTGR2, PTK7, PTMA, PTPDC1, PWP2, PYDC1, PYGL, QSOX2, RAB26, RAD51AP1, RAD54L, RASAL1, RASGRP1, RAVER2, RBMX, RCAN1, RCC2, RECQL4, RELN, RERG, RFXAP, RHBDD1, RIMS3, RLBP1, RMND5A,
RNF144A, ROBO2, ROGDI, RPAIN, RPE, RPL22, RPS24, RRM2, RRS1, RTL1, RTN4R, SACK1A, SBK1, SCG3, SCLY, SDC1, SEC14L3, SECISBP2, SEMA6B, SEMA7A, SENP7, SEPTIN8, SERBP1, SERPINC1, SETD6,
SH3GL3, SH3KBP1, SH3PXD2A, SH3PXD2B, SIAE, SIMC1, SIPA1L2, SLC12A7, SLC16A1, SLC27A6, SLC39A10, SLC75A1, SLC7A1, SMDT1, SMIM10, SOCS2, SOCS3, SOX21, SPAG6, SPATA7, SPTBN2, SRD5A1, SSRP1, ST6GALNAC1, ST8SIA6,
STARD9, STEAP3, STX17, SULT6B1, SUN1, SUN2, SUPT3H, SYNE3, SYT10, TAF15, TAS2R14, TBC1D1, TBC1D31, TBC1D8, TBCD, TBXA2R, TCEAL4, TCF25, TCP11L1, TEDC1, TEKTIP1, TELO2, TESC, TEX9, TFR2,
TFRC, TGFA, TGM2, THEMIS2, THG1L, THRB, TLN2, TMC6, TMEM108, TMEM168, TMEM33, TMOD2, TMPO, TMTC4, TOMM20, TOP1MT, TOP2A, TPM1, TPP2, TRAF5, TRAPPC12, TRIM26, TRIM44, TRIM67, TRPV6,
TSEN2, TSHZ3, TSLIG3B, TSLP, TTC13, TTLL11, TTLL12, TUBB2B, TUBB4A, TUBE1, UHRF1, UNC13B, USP48, VAV2, VHL, VPS13D, VPS36, VWA8, WDR35, WWOX, XPO5, YBX3, YPEL1, ZAP70, ZFP62,
ZFP92, ZNF138, ZNF277, ZNF33B, ZNF367, ZNF664

Gene list: GSE131649 2 V 0 HEMIN HUMAN
Study: GSE131649
